# hexetidine

Organism: Homo sapiens
Source: DSigDB
Evidence: expression signature from Connectivity Map microarrays

Down in HL60 cells (2):
- LINC00273 (long independently transcribed non-coding RNA 273)
- SLC16A3 (solute carrier family 16 member 3)

Up in HL60 cells (18):
- ISG15 (ISG15 ubiquitin like modifier)
- DUSP4 (dual specificity phosphatase 4)
- KYNU (kynureninase)
- SH3TC1 (SH3 domain and tetratricopeptide repeats 1)
- IRF9 (interferon regulatory factor 9)
- PLSCR1 (phospholipid scramblase 1)
- NR4A3 (nuclear receptor subfamily 4 group A member 3)
- GPR183 (G protein-coupled receptor 183)
- SDC2 (syndecan 2)
- ARL4C (ARF like GTPase 4C)
- NR4A2 (nuclear receptor subfamily 4 group A member 2)
- MX1 (MX dynamin like GTPase 1)
- FTH1 (ferritin heavy chain 1)
- CD86 (CD86 molecule)
- DOCK4 (dedicator of cytokinesis 4)
- AXL (AXL receptor tyrosine kinase)
- THBS1 (thrombospondin 1)
- MX2 (MX dynamin like GTPase 2)

Up in MCF7 cells (44):
- NR4A2 (nuclear receptor subfamily 4 group A member 2)
- KLF2 (KLF transcription factor 2)
- NR4A3 (nuclear receptor subfamily 4 group A member 3)
- HMOX1 (heme oxygenase 1)
- H3C6 (H3 clustered histone 6)
- GADD45A (growth arrest and DNA damage inducible alpha)
- MT1G (metallothionein 1G)
- H3C1 (H3 clustered histone 1)
- MT1P3 (metallothionein 1 pseudogene 3)
- MAFF (MAF bZIP transcription factor F)
- H3C7 (H3 clustered histone 7)
- CGA (glycoprotein hormones, alpha polypeptide)
- MT1HL1 (metallothionein 1H like 1)
- MT2A (metallothionein 2A)
- H3C12 (H3 clustered histone 12)
- EGR4 (early growth response 4)
- ATF3 (activating transcription factor 3)
- PPP1R15A (protein phosphatase 1 regulatory subunit 15A)
- KLF6 (KLF transcription factor 6)
- DUSP4 (dual specificity phosphatase 4)
- H2AC7 (H2A clustered histone 7)
- MT1F (metallothionein 1F)
- DDIT4 (DNA damage inducible transcript 4)
- JUN (Jun proto-oncogene, AP-1 transcription factor subunit)
- EGR1 (early growth response 1)
- H3C3 (H3 clustered histone 3)
- H3C2 (H3 clustered histone 2)
- NR4A1 (nuclear receptor subfamily 4 group A member 1)
- H3C10 (H3 clustered histone 10)
- DDIT3 (DNA damage inducible transcript 3)
- H3C4 (H3 clustered histone 4)
- MT1X (metallothionein 1X)
- MT1H (metallothionein 1H)
- BHLHE40 (basic helix-loop-helix family member e40)
- SLC30A1 (solute carrier family 30 member 1)
- GDF15 (growth differentiation factor 15)
- PMAIP1 (phorbol-12-myristate-13-acetate-induced protein 1)
- TNFAIP3 (TNF alpha induced protein 3)
- SLC7A11 (solute carrier family 7 member 11)
- H3C8 (H3 clustered histone 8)
- SAT1 (spermidine/spermine N1-acetyltransferase 1)
- PHLDA1 (pleckstrin homology like domain family A member 1)
- DNAJB9 (DnaJ heat shock protein family (Hsp40) member B9)
- H3C11 (H3 clustered histone 11)

Down in PC3 cells (2):
- ATM (ATM serine/threonine kinase)
- SPATS2L (spermatogenesis associated serine rich 2 like)

Up in PC3 cells (18):
SLC30A1, IFIT2, CXCL2, CXCL3, OASL, DDIT3, HERPUD1, IFIT1, DNAJB9, CXCL8, DUSP1, SEL1L, TRIB3, BRAP, MT1M, PMAIP1, HSPA5, ATF3
